carisoprodol-4955
Homo sapiens, Harmonizome dataset CMAP Signatures of Differentially Expressed Genes for Small Molecules

Set type: small molecule perturbation
Association: gene-small molecule associations by differential expression of gene following small molecule perturbation
Measurement: gene expression by microarray

Increased expression (96):
- AMH (anti-Mullerian hormone)
- APC (APC regulator of Wnt signaling pathway)
- MARK4 (microtubule affinity regulating kinase 4)
- KRT19P2 (keratin 19 pseudogene 2)
- HOMER3 (homer scaffold protein 3)
- HROB (homologous recombination factor with OB-fold)
- SLC27A6 (solute carrier family 27 member 6)
- UNC93B1 (unc-93B1 regulator of TLR signaling)
- KMT2A (lysine methyltransferase 2A)
- GAMT (guanidinoacetate N-methyltransferase)
- PIGC (phosphatidylinositol glycan anchor biosynthesis class C)
- PRKAR1B (protein kinase cAMP-dependent type I regulatory subunit beta)
- POFUT1 (protein O-fucosyltransferase 1)
- TPMT (thiopurine S-methyltransferase)
- TTC9 (tetratricopeptide repeat domain 9)
- CLCN7 (Cl-/H+ antiporter 7)
- PDPN (podoplanin)
- ADARB1 (adenosine deaminase RNA specific B1)
- ARVCF (ARVCF delta catenin family member)
- NR0B2 (nuclear receptor subfamily 0 group B member 2)
- EPYC (epiphycan)
- SRCAP (Snf2 related CREBBP activator protein)
- FLOT1 (flotillin 1)
- ZNF783 (zinc finger protein 783)
- EPM2A (EPM2A glucan phosphatase, laforin)
- RAD52 (RAD52 DNA repair protein)
- SPARCL1 (SPARC like 1)
- OR2H2 (olfactory receptor family 2 subfamily H member 2)
- IGF1R (insulin like growth factor 1 receptor)
- GMPR (guanosine monophosphate reductase)
- PRDM12 (PR/SET domain 12)
- DEPDC5 (DEP domain containing 5, GATOR1 subcomplex subunit)
- CT62 (cancer/testis associated 62)
- PRB1 (proline rich protein BstNI subfamily 1)
- ICA1 (islet cell autoantigen 1)
- CABIN1 (calcineurin binding protein 1)
- TOP3B (DNA topoisomerase III beta)
- FUT6 (fucosyltransferase 6)
- COX6A2 (cytochrome c oxidase subunit 6A2)
- ZNF177 (zinc finger protein 177)
- RGS14 (regulator of G protein signaling 14)
- CFAP69 (cilia and flagella associated protein 69)
- SLC7A8 (solute carrier family 7 member 8)
- PLPPR2 (phospholipid phosphatase related 2)
- NFATC1 (nuclear factor of activated T cells 1)
- IGFBP5 (insulin like growth factor binding protein 5)
- BET1L (Bet1 golgi vesicular membrane trafficking protein like)
- BMP4 (bone morphogenetic protein 4)
- BCL2A1 (BCL2 related protein A1)
- CEP41 (centrosomal protein 41)
- MTCP1 (mature T cell proliferation 1)
- EFCAB6 (EF-hand calcium binding domain 6)
- CACYBP (calcyclin binding protein)
- QPCTL (glutaminyl-peptide cyclotransferase like)
- HP (haptoglobin)
- FBXO40 (F-box protein 40)
- PCDHA5 (protocadherin alpha 5)
- WWP2 (WW domain containing E3 ubiquitin protein ligase 2)
- CTSF (cathepsin F)
- DUSP13B (dual specificity phosphatase 13B)
- THNSL2 (threonine synthase like 2)
- MYBPC3 (myosin binding protein C3)
- SEMA3B (semaphorin 3B)
- LBP (lipopolysaccharide binding protein)
- POMT2 (protein O-mannosyltransferase 2)
- ASPH (aspartate beta-hydroxylase)
- DLK2 (delta like non-canonical Notch ligand 2)
- APBA2 (amyloid beta precursor protein binding family A member 2)
- INA (internexin neuronal intermediate filament protein alpha)
- KIAA0319L (KIAA0319 like)
- BLTP1 (bridge-like lipid transfer protein family member 1)
- GJB3 (gap junction protein beta 3)
- TMPRSS2 (transmembrane serine protease 2)
- RAD54L2 (RAD54 like 2)
- AZGP1 (alpha-2-glycoprotein 1, zinc-binding)
- DMTN (dematin actin binding protein)
- EDAR (ectodysplasin A receptor)
- SUGP1 (SURP and G-patch domain containing 1)
- WSB1 (WD repeat and SOCS box containing 1)
- SEMA3G (semaphorin 3G)
- GYG2 (glycogenin 2)
- IDS (iduronate 2-sulfatase)
- HNRNPM (heterogeneous nuclear ribonucleoprotein M)
- AK1 (adenylate kinase 1)
- ELK1 (ETS transcription factor ELK1)
- INO80D (INO80 complex subunit D)
- C1QB (complement C1q B chain)
- ACTA1 (actin alpha 1, skeletal muscle)
- MMP11 (matrix metallopeptidase 11)
- SLC24A3 (solute carrier family 24 member 3)
- LEPR (leptin receptor)
- RETREG1 (reticulophagy regulator 1)
- EXD3 (exonuclease 3'-5' domain containing 3)
- ZNF137P (zinc finger protein 137, pseudogene)
- BTN2A2 (butyrophilin subfamily 2 member A2)
- NFATC3 (nuclear factor of activated T cells 3)

Decreased expression (97):
- CYP26A1 (cytochrome P450 family 26 subfamily A member 1)
- PLCD1 (phospholipase C delta 1)
- SULT2B1 (sulfotransferase family 2B member 1)
- TBC1D17 (TBC1 domain family member 17)
- S100A4 (S100 calcium binding protein A4)
- IRF9 (interferon regulatory factor 9)
- IRF2 (interferon regulatory factor 2)
- HOXC10 (homeobox C10)
- PRPH (peripherin)
- CHST7 (carbohydrate sulfotransferase 7)
- SHARPIN (SHANK associated RH domain interactor)
- WDR25 (WD repeat domain 25)
- TMOD3 (tropomodulin 3)
- RTL8A (retrotransposon Gag like 8A)
- CLCF1 (cardiotrophin like cytokine factor 1)
- RPGRIP1L (RPGRIP1 like)
- SETD1A (SET domain containing 1A, histone lysine methyltransferase)
- PRICKLE3 (prickle planar cell polarity protein 3)
- CDKL3 (cyclin dependent kinase like 3)
- NPIPB15 (nuclear pore complex interacting protein family member B15)
- IFI6 (interferon alpha inducible protein 6)
- AMT (aminomethyltransferase)
- ZCWPW1 (zinc finger CW-type and PWWP domain containing 1)
- ZNF668 (zinc finger protein 668)
- ACVR2A (activin A receptor type 2A)
- CCDC121 (coiled-coil domain containing 121)
- PLD3 (phospholipase D family member 3)
- MBOAT2 (membrane bound glycerophospholipid O-acyltransferase 2)
- IFITM1 (interferon induced transmembrane protein 1)
- SLC16A2 (solute carrier family 16 member 2)
- NPY1R (neuropeptide Y receptor Y1)
- GCNT1 (glucosaminyl (N-acetyl) transferase 1)
- LHX6 (LIM homeobox 6)
- ARMCX2 (armadillo repeat containing X-linked 2)
- MACF1 (microtubule actin crosslinking factor 1)
- EVPL (envoplakin)
- FAAP100 (FA core complex associated protein 100)
- ARHGDIB (Rho GDP dissociation inhibitor beta)
- CENPQ (centromere protein Q)
- PAGR1 (PAXIP1 associated glutamate rich protein 1)
- GALNT14 (polypeptide N-acetylgalactosaminyltransferase 14)
- IGFLR1 (IGF like family receptor 1)
- DYRK3 (dual specificity tyrosine phosphorylation regulated kinase 3)
- SLC39A7 (solute carrier family 39 member 7)
- KCTD20 (potassium channel tetramerization domain containing 20)
- ZNF778 (zinc finger protein 778)
- TUBA3C (tubulin alpha 3c)
- HP1BP3 (heterochromatin protein 1 binding protein 3)
- ACADSB (acyl-CoA dehydrogenase short/branched chain)
- NAT9 (N-acetyltransferase 9)
- STARD13 (StAR related lipid transfer domain containing 13)
- ACTL8 (actin like 8)
- MB (myoglobin)
- TPCN1 (two pore segment channel 1)
- PITX2 (paired like homeodomain 2)
- ZNF586 (zinc finger protein 586)
- LRP5L (LDL receptor related protein 5 like (pseudogene))
- NRGN (neurogranin)
- SIX1 (SIX homeobox 1)
- ENTREP1 (endosomal transmembrane epsin interactor 1)
- MFSD11 (major facilitator superfamily domain containing 11)
- LRRC8E (leucine rich repeat containing 8 VRAC subunit E)
- SLC31A2 (solute carrier family 31 member 2)
- GPATCH3 (G-patch domain containing 3)
- TRAPPC13 (trafficking protein particle complex subunit 13)
- NUDT2 (nudix hydrolase 2)
- HLA-DRB1 (major histocompatibility complex, class II, DR beta 1)
- RPUSD2 (RNA pseudouridine synthase domain containing 2)
- FBXO31 (F-box protein 31)
- PELI1 (pellino E3 ubiquitin protein ligase 1)
- AXIN1 (axin 1)
- ALG12 (ALG12 alpha-1,6-mannosyltransferase)
- CST6 (cystatin E/M)
- HSPA1L (heat shock protein family A (Hsp70) member 1 like)
- ANKZF1 (ankyrin repeat and zinc finger peptidyl tRNA hydrolase 1)
- ZNF329 (zinc finger protein 329)
- ISG15 (ISG15 ubiquitin like modifier)
- MOGS (mannosyl-oligosaccharide glucosidase)
- ERN2 (endoplasmic reticulum to nucleus signaling 2)
- ACSF2 (acyl-CoA synthetase family member 2)
- CHST12 (carbohydrate sulfotransferase 12)
- ZNF862 (zinc finger protein 862)
- LMNB1 (lamin B1)
- ADPRM (ADP-ribose/CDP-alcohol diphosphatase, manganese dependent)
- FARP1 (FERM, ARH/RhoGEF and pleckstrin domain protein 1)
- MRM1 (mitochondrial rRNA methyltransferase 1)
- PRODH (proline dehydrogenase 1)
- SEMA4A (semaphorin 4A)
- IFI27 (interferon alpha inducible protein 27)
- TAF15 (TATA-box binding protein associated factor 15)
- DNAJC24 (DnaJ heat shock protein family (Hsp40) member C24)
- ZNF37BP (zinc finger protein 37B, pseudogene)
- STK16 (serine/threonine kinase 16)
- PGP (phosphoglycolate phosphatase)
- EGLN3 (egl-9 family hypoxia inducible factor 3)
- SCGB2A2 (secretoglobin family 2A member 2)
- HMBOX1 (homeobox containing 1)
